Gene list: Influenza A_mouse_blood, 1 day post-infection_GSE57384_microbe:299
Species: Mus musculus
Database: Enrichr library Microbe Perturbations from GEO
Study: GSE57384
Set type: genes differentially expressed after infection
Resource: http://www.ncbi.nlm.nih.gov/geo/

Up-regulated or higher (324):
Acod1, Itgam, Slc6a6, Malsu1, Snord3a, Plaur, Bcl2a1a, Pygl, Fpr1, Ckap4, Rpl18, Rps10, Saa3, Cd300lf, Selenow, Pigx, Atp5mj, Tmem11, Pfdn5, Ly6a, Spred2, Skap2, Fxyd5, Ifit3, Gm6195,
Snap23, Wfdc17, Lamtor2, Cd79b, Gpr65, Itgb2, Trib1, Ftl1, Ltb, Themis2, Samhd1, Lilrb4b, Endou, Plbd1, Trem3, Psenen, Gpx1, Slfn4, Btg2, Rassf4, Myo1f, Gm10684, Cstdc4, Bola2, Coro1a,
Rpsa, Snord49b, Crip1, Clec4d, Emp3, Ccrl2, S100a4, Rnf149, Capg, Atp6v1g1, Glrx, Txn1, Slfn1, Dstn, Ccpg1, Pqbp1, Cst3, Rab7, Ppp1r14b, Selplg, D8Ertd738e, Dnajc8, Gabarap, Lilra6, Trim30d,
Pgk1, Igsf6, Siglece, Gsr, Trem1, Arrdc3, Fam177a, Fcgr4, Bin3, Ndufa2, Psmb9, Dtd1, Litaf, Tlr13, S100a8, Tyrobp, Smap2, Lgals1, Zfp938, Ndrg3, Ifitm3, Eif3k, Atp5f1e, 1810009A15Rik, Rpl34-ps1,
Hsd17b10, Tob1, Slpi, Mien1, Plac8, Taldo1, Ceacam1, Sell, Gda, Gm7609, Lcp1, Rps16-ps2, Iqgap1, Chi3l1, Cd300ld, Tgfbi, Cops6, Ncf1, Actg1, Cd53, Rnf144a, Use1, Bst1, Zcchc9, Pira2,
Arpc1b, Myd88, Lpcat2, Marcks, Lcn2, Hdc, Coxfa4l3, Slc16a3, Zmat2, Ptgs2, Fis1, Tmem50a, Rps15, Zyx, Ccdc28b, S100a9, Msrb1, Entpd1, Il1b, Cxcr2, Efhd2, Igh-VX24, Pcbd2, Rab5b, Mapkapk3,
Zfp36, Lst1, Rps19, Anxa2, IL1F9, Clec4e, Smdt1, Fau, Rpl13, Gm5177, Dhrs9, Clec7a, Csf3r, Ifitm2, Btg1, Hcls1, H2-Ab1, Plek, Cd63, Micos13, Evi2a, S100a6, Rnf130, Calm3, Il1rn,
Ccl3, Slc15a3, Gnai2, Map1lc3b, Ifitm1, Hp, Plp2, Mir682, Tlr2, Arpc3, Lmnb1, Egr1, 5730408K05Rik, Ms4a1, Trmt112, Erp29, Fos, Mir692-1, Sh3bgrl3, Wipf1, Prr13, Ifi30, Ctss, Saraf, Cd79a,
Gm568, Vasp, Chmp4b, Mcemp1, Adrb2, Vamp8, Cap1, Vim, Myadm, Ndufs5, H2-DMa, Rhob, Cmtm6, Adam8, Ccl6, Tmem154, Slfn2, Mxd1, S100a10, Ngp, Snord3b4, Pram1, Nfil3, Psmd10, Chp1,
Asprv1, Ubl3, Nme2, Rpl36, Anxa1, Nfkbia, Pkm, Psmb4, Vps36, Stk10, Rps29, Retnlg, Mmp8, Tagln2, Gbp2, Ostf1, Ier3, Krtcap2, Lilrb4a, Fbxl5, Ifitm6, C5ar1, Cd3d, Mrgpra2a, Mcl1,
Cd14, Atp6v0c, Rps27rt, Lrg1, Tarm1, Csf2rb, Cox17, Oasl2, Cox4i1, Rplp1, Il1r2, S100a11, AB124611, Mmp9, Srgn, Pdcd6, Eno1, Uqcrh, Nmi, Plk2, Slc7a11, Pglyrp1, Bcl2a1d, Myl12b, Leprotl1,
Dusp1, Rac2, Mdh2, Dynlt1a, Wfdc21, Rn4.5s, Ptafr, Dad1, Trim30a, LOC100038947, Gadd45a, Atp5mg, Pilra, Cd44, Cd33, G6pdx, Gm5424, Cd37, Pgd, Alox5ap, Txnip, Lsp1, Tmod3, Lsm7, Mrps21,
Aldoa, Cpeb2, Cxcl2, Grina, Capzb, Ube2j1, Chmp2a, Fpr2, Ccl2, Dazap2, Fcer1g, Rpl14, Sirpa, Arl8a, Eid1, Cyba, Gpx4, Drap1, Txndc17, Cd52, Commd6, Aqp11, Ifi27l2a, Park7

Down-regulated or lower (276):
Hnrnph3, Pabpc1, Ythdc1, Ppp1cb, Srsf1, Clk1, Rn18s, Tra2a, Hmgn2, Rsrp1, Tpt1, Snord53, Ash1l, Rsrc2, Bptf, H2bc23, Rbm25, 1700001K23Rik, Odc1, Scarna17, Ahsp, Cenpf, Iws1, Dek, Ppp1r12a,
AY036118, H2-K1, Cxcl13, Pnn, Sf3b1, Dnaja1, Mbnl1, Wnk1, Luc7l, Ciart, Gatad2b, Snora3, B2m, Dnajb4, Gbp4, Polg2, Cbl, Snord14e, Anapc13, Sf1, H2az1, Ccnb2, Gnl3, Tcf20, Gm10825,
Gdap10, Atf7ip, Fbxo5, Chd2, Ankrd44, Gas5, Rplp2, Baz1b, Cspp1, Capn7, Slc25a36, Itpr2, Hbb-b1, H2az2, AI503316, Uvrag, Txk, Gm15466, Fn1, Themis, Cul3, D230041D01Rik, Hnrnpa2b1, Ccdc25, Snord22,
2610005L07Rik, Med13, Ssb, Dhx15, Mki67, Ugcg, Echdc1, Nktr, Hmgb2, Snora30, Slc9a9, Slc38a2, Pum2, Ddx5, Snora5c, H2ac7, H4c4, Smad2, Rps17, Dctn5, Ivns1abp, H4c3, H4c1, Hspa8, Cox7c-ps1,
Fndc9, Gm12191, Snrpf, Cpsf6, Mapk1ip1l, Tex261, Ssbp1, Hmgn5, Ctla2a, H4c18, Atrx, Top2a, Terf1, Mns1, Cnot1, Myb, Prrc2c, Slc20a1, Pan3, Prpf4b, U2af2, Tmem258, Hsp90aa1, Snora7a, Peli1,
Xist, Hnrnpu, Prg4, Gpr183, Laptm4a, Nipbl, Strbp, Gbp8, Mir703, Srsf3, Arid1a, Srrm2, Kmt2a, Chd3, Bpgm, Snora75, Rs5-8s1, Thy1, Phxr4, Stmn1, Tfrc, Pabpn1, Satb1, Ezh2, H2bc6,
Srcap, Sfpq, Srsf7, Ptbp2, Bnip3l, Kpna2, Npm1, Fnbp4, Ppbp, Pdcd4, Grap2, H2ac22, Dgkz, Arpp21, Eif5, Caprin1, Lef1, Anp32b, Atp6-ps, A130014H13Rik, Gramd2b, Xlr4c, Ptprc, Malat1, Oga,
HPVC-PS, Dhx9, Rasa1, Hbb-bt, Erdr1x, Pds5a, Eif4a2, Prpf38b, Fubp1, Nr2c2, Serbp1, Dntt, Rn7sk, Fyb1, Epb41, Peak1, Pf4, Rel, Hnrnpm, Pnet-ps, Ube2d3, Macf1, Rpl30, Hsp90b1, Rnf7,
Aftph, Mbnl2, Rad21, Srsf11, Dusp22, Plxdc2, Anp32e, Rras2, Clk4, Snord16a, Eif4g2, Mm2pr, Luc7l3, D130062J21Rik, Hnrnph1, Ogt, G530012D18Rik, Hnrnpd, Kctd13, H2bc7, Ube2d2a, Hnrnpk, Hnrnpa3, Usp15, Rnase6,
Hsp90ab1, Nxf1, Srek1, Gm614, Rbm39, Slc25a37, Lrch3, H2ac23, Srsf2, Lat, Supt20, Arl6ip1, Snord82, Bclaf1, Zfp207, Hba-a1, Pcm1, Snora23, Lcor, Snora31, Rbm8a, Hnrnpdl, Son, Clk3, Snord104,
Ptma, Tra2b, Snrnp70, Klhl6, Cnot6l, HIST1H2AP, Gm6793, Smarce1, Cdk8, Cxcl1, Snca, Snord95, mt-Co2, Sltm, Alas2, Dock10, Tex52, Srsf5, Cd8a, Hmgb1, H4c2, Pcna, Fosb, Smc4, Retnla,
Rps13
